Metoclopramide-185 mg/kg in CMC-Rat-Heart-5d
Rattus norvegicus, Enrichr library DrugMatrix

Set type: genes differentially expressed in rat or human cells and tissues after a compound
Resource: https://ntp.niehs.nih.gov/drugmatrix/

Up-regulated or higher (303):
Irf2bpl Cox18 Adora3 Sult1a1 Fabp4 Klf15 Zfand6 Fh Vps25 Higd2a Nr1d2 Ackr3 Coq3 Cox17 Trak1 Kiaa1191 Mims1 Acadm Bri3 Tcp1 Tmem82 Pmpca Rps8 Tmed2 Ythdf3
Tob2 Cisd1 Cpt1b Gabarap Mypn Slc4a3 LOC100125365 Ibsp Sesn1 Slc2a4 Vps11 Arl6ip5 Churc1 Dusp7 Ppp1cb Nlgn2 Lamb2 Wipf3 Dcn Pgam1 Sptbn1 Atp1b1 Zfp330 Cd63 Lmod2
Mtus1 Nr1h2 Acy1 Bpnt1 Cyb5b Atp5pb Lix1l Slc16a1 Pdk2 Sorbs1 Fmc1 Gyg1 Npm1 Eif5b-ps1 Pccb Timm10 Ppif Pln Cep19 Nptxr Dek Faap24 Ybx1 Hibadh Rangrf
Sgcb Clpx Prps1 Abcc1 Fitm1 Mylk3 Nnt Txnip Hspa4 Ube2b Mybpc3 Eci3 Ckm Morc3 Acat1 Acads Xdh Spop Trappc2 Rpl39 Ogt Nexn Sdhd Dnaja2 Plcg1
Cyp2e1 Cd36 Dock9 Tmem50b Slc6a18 P4hb Clcc1 Selenow Lamp1 Rpl32 Mrps5 Nrbp2 Jam2 Hnrnpk Adra1b Gbe1 Thada Rbis Ciao2b Pnpla2 Dusp2 Abcf1 Hadhb Tcea3 Nedd4
Plpp7 Hspb8 Trak2 Pebp1 Pfdn5 Ctsc Ndufb5 Cryab Rab11a Mgat3 Trim35 Wls Cox5a Bhlhe41 Mlycd Tmt1a Nudt3 Mag Dgat2 Sdcbp Snx33 Pcyt1a Phlda1 Itgb1 Cdv3l1
Slc12a7 Srgn Larp4b Pts Cox6a2 Cpd Fam76a Rapgef5 Itga7 Fitm2 Hnrnpf Ndfip1 Herpud1 Chmp5 Pfkm Schip1 Hmga2 Fam174a Gnpat Hp1bp3 Penk Me3 Tmod1 Psmc5 Slc25a4
Fam111a Sypl1 Apoo Uqcrh Atp5f1a Swi5 Rps17 Ifngr1 Adamtsl4 Fam162a Furin Kcna2 Sod1 Gmpr Clk4 Mfn2 Rab5a Wbp2 Bckdk Vdac3 Ivns1abp Prodh1 LOC120101643 Pdp1 Pde4dip
Echs1 Wsb2 Gpc1 Camk2n1 Dlat Atp5mc2 Clic5 Ap3m1 Tnfsf12 Ndrg4 Cox8b Tpm1 Hprt1 Mccc1 Phldb1 Klc1 Macrod1 Slc25a3 Gpcpd1 Cdk11bl1 Mmp14 Rb1 Cox7b Selenop Klf4
Bzw2 Rps15 Tln2 Bag1 Pitpnb Dsp Tmem14c Pik3ip1 Cyp4f6 Nipsnap1 Usp2 Mrfap1 Nme2 Acadl Pklr Mdh2 Aldh3a1 Lrpprc Fhl2 Crat Rbbp7 Ppfibp1 Coq9 Pgap6 Acox1
Ccni Ak3 Per1 Rpsa Cyp4b1 Ctbp1 Hmgb1 Rrp7a C17h6orf62-ps1 Ccng1 Arf5 Rack1 Slc25a33 Dhrs7c Rmnd5a LOC690109 Psma5 Napa Atic Tsc22d3 Amfr Rpl10 Mcrip2 Tmed4 Fgf1
Suclg1 Glul Map3k12 Adprhl1 Oas1k Calm3 Ppp1r18 Vdac2 Adgrf5 Aifm1 Smim7 Tpt1 Ndufv2 Ppm1b Jade1 Acacb Plec Bckdhb Srsf5 Lsm5 Rab6a Tnni3k Hnrnpa1 Samm50 Obscn
Vegfb Trim63 Anp32e

Down-regulated or lower (297):
Abhd18, Acadvl, Acp6, Acta1, Acta2, Actn2, Adprs, Agl, Agrn, Ahdc1, Akr1a1, Akr1b1, Akt1, Akt2, Alas1, Alas2, Anapc5, Anxa1, Arhgap21, Arhgef7, Arid2, Arl2bp, Arl8b, Atf3, Atp5f1d,
Atp5mc3, Atp5mf, Atp5po, Atp6ap2, Banf1, Bmal1, Btbd1, C10h17orf58, C13h1orf115, Casq1, Casq2, Cav1, Cavin3, Ccdc141, Ccdc167, Ccdc80, Ccl6, Cd74, Cdc42, Cdipt, Cdkn1a, Cfl1, Clic2, Coa5, Col4a1,
Col4a5, Col5a1, Col5a3, Col6a1, Col6a3, Cops9, Copz2, Cox10, Cox14, Cox19, Cs, Csrp3, Cstb, Cxxc5, Cycs, Degs1, Dennd5a, Dlc1, Dmac1, Dnajc8, Dnlz, Dnpep, Doc2g, Dot1l, Eef2,
Efr3a, Ehd2, Eif2b4, Eif5, Eln, F8, Fads3, Fbxw5, Fez2, Fth1, Fundc1, G0s2, Gja1, Glod5, Golga7, Gpx3, Habp4, Hacd1, Hadh, Hcfc1r1, Hhatl, HIAT1, Hmgn1, Hopx, Hrc,
Hrg, Hspa5, Hspa8, Hspb3, Hspb6, Hspb7, Htra3, Idh3g, Igfbp5, Il16, Immt, Inpp5a, Isyna1, Itgb1bp2, Kdelr2, Kgd4, Khdc4, Pnp, Lama4, Lamb1, Lamtor2, Laptm4b, Larp7, Ldha, Ldhal1,
Ldhb, Lgals1, Lgals3bp, Lhfpl6, Lias, Lman1, Lmcd1, LOC679725, Loxl1, Lsm14a, Ltbp4, Lum, Maged2, Marchf6, Marcks, Mdh1, Med1, Mef2a, Mfap5, Micos10, Mmp15, Mrpl15, Mrpl16, Mrpl17, Mrpl28,
Mrpl42, Mrpl43, Mrps12, Mrps16, Mrps23, Mrps30, Mrps33, Mrps7, Mrps9, Msrb1, Mtx2, Myadm, Myadml2, Myl3, Nap1l4, Ndufa10l1, Ndufa3, Ndufa5, Ndufb11, Ndufb7, Ndufb8, Ndufs7, Nfib, Nit2, Nrep,
Obscn, Osbpl9, Oxa1l, Pabir1, Pacsin2, Palm2akap2, Park7, Pcbp1, Pcolce, Pdlim1, Pdlim3, Pecr, Pgk1, Phb2, Pkp2, Plbd1, Plekhf1, Plpp3, Pmp22, Pmvk, Pnrc1, Pole4, Popdc2, Postn, Ppa1,
Ppp1ca, Ppp1r14c, Prdx1, Prkar1a, Prph, Psma4, Psmb7, Psmd4, Ptp4a3, Rarres2, Rbmx, Rbpms, Rexo2, Rfx7, RGD1563521, Rhoa, Rhoc, Rhog, Rnf10, Rnf19a, Rnpep, Rpl12, Rpl29, Rpl6, Rps10,
Rps11, Rps19, Rps20, Rps3a, Rrad, Rraga, Rsrc2, RT1-Da, Rtl8a, Rufy1, S100a16, Scn7a, Scp2, Sdhb, Serf2, Sert1, Sh3bgr, Slc35f5, Slc38a2, Slc4a1ap, Sln, Snw1, Snx3, Sox18, Sparc,
Sparcl1, Spink8, Ssr2, Stt3b, Stx17, Sub1, Dst, Tacr1, Tagln2, Tarbp2, Tardbp, Tars2, Tfrc, Tgm2, Tigar, Tle5, Tmcc2, Tmed9, Tmem126a, Tmem256, Tmem50a, Tnfrsf12a, Tnks2, Tnni3, Tns1,
Tomm22, Tpm4, Tppp3, Tsc22d4, Tsen34, Tspan12, Tspan3, Ttc1, Tubb4b, Txn1, Uba2, Ubxn6, Uqcc2, Uqcrc2, Vegfa, Vim, Vps29, Xirp1, Ywhah, Zeb1, Zfp219, Zfp36l1
